Gene list: ARPC3
Species: Homo sapiens
Database: Harmonizome dataset CM4AI KOLF21J CRISPRi Gene Perturbation Atlas
Description: actin related protein 2/3 complex, subunit 3, 21kDa. This gene encodes one of seven subunits of the human Arp2/3 protein complex. The Arp2/3 protein complex has been conserved through evolution and is implicated in the control of actin polymerization in cells. Alternatively spliced transcript variants have been found for this gene. [provided by RefSeq, Dec 2013] (NCBI Entrez Gene Database, 10094)
Set type: gene perturbation
Association: gene-gene perturbation associations by differential expression of gene A following perturbation of gene B
Measurement: gene expression by RNA-seq

Increased expression (253):
TXLNB, KRT28, RIMBP2, MUC5B, CSTL1, PAX4, CSMD3, OLIG1, SULT1A2, NFAM1, ADH1A, GYPE, SERPINE1, WNT3A, COLEC10, SCGN, SLC26A9, ACTG2, OR52A5, TXNDC8, PRELP, AKR1C2, TRIM15, CD160, FOXA2,
GYPB, ARSF, FAM110D, MYL7, FAM181B, ABCA6, XAGE3, SGCG, FGF9, RNASE9, RNASEL, BTBD16, TWIST1, ASGR2, CPLX1, REN, FAM221B, PDE3A, GCKR, CYP4F11, PARP10, LRRIQ4, SPINK14, LRRC61, PTGS1,
CLEC14A, SPDEF, CATSPERT, IQCF3, RPS9, PAPOLB, BDKRB2, GPR37L1, KCND2, MROH5, CDKL4, NPIPB8, NPIPB7, SBSN, FMO1, DNAAF1, SMIM47, RPS21-DT, NOTCH2NLB, NHERF4, H2BK1, PVALEF, NFILZ, CABCOCO1, CALHM5,
CFAP119, ELFN2, FAM186B, C1QTNF8, WDR31, IZUMO4, OR2A5, CPNE5, NKX3-1, HHEX, ERAS, SPDYE6, PRB1, SLC22A14, SRL, PCDHB10, TNFRSF18, CFAP45, SLC9A2, SH3TC1, SLC45A2, GDF10, TLR8, NHLRC1, OR2AT4,
LIX1, CLIP4, BBS5, LY86, HIGD1C, PSG4, APOB, PCDHGA1, DACT3, NPPA, FNDC1, KCNK7, EPHA5, IGFBP7, SIDT1, PRTN3, PRAM1, ABHD1, AGR2, IDI2, PDZRN4, CALML5, GNG8, GABRD, CTXN2,
OXGR1, DYDC1, WFDC6, OLFML1, ABTB1, TEKT5, SH2D4B, CBX8, CYS1, FIBIN, LCN2, CDHR5, EXTL1, CST7, PTPN20, CHRNA1, ILDR2, C11orf91, KLK14, GCOM1, ALOXE3, IL32, ACSS1, GREM1, PGM5,
SHISA3, TNMD, FLNC, CXorf58, TMEM88, OR14A2, LPA, DRC1, NLRP6, GALNTL5, CORIN, TMEM52B, RDH16, R3HDML, PCDHAC1, MMP3, CDH26, RBPJL, POTEF, IGLL1, ICAM2, KCNJ13, ERVV-1, CITED1, RGPD5,
TMEM132B, NDUFC1, ARL6IP1, TNFRSF11B, PFDN1, CDC42EP2, ARHGAP26, UBE2E3, RSPH4A, PLEKHA4, BACC1, GID4, PHC1, OTUD1, MTMR9, UNC13A, EIF3B, BMP8A, ACKR3, LAS1L, SENP7, SIRT1, TOX, ARHGAP11A, P3H4,
SERF2, CLEC11A, SHROOM2, S100A13, SPATA45, TENT4A, KLHL32, SIDT2, PAIP1, SELENOK, MAPK4, SORBS2, FSHR, SNF8, ATP6V0B, TSBP1, RIMS2, LITAF, H3-3A, PLCH1, ZDBF2, CBY1, PPP2R2B, SAMTOR, RNPEPL1,
ZBTB47, KIFC2, RPUSD2, TNFAIP8L2-SCNM1, REV3L, GEMIN7, BEND3, NUP50, MAFA, SMC3, ABI3, LRRC19, CNTN2, SORBS1, INHBA, TOR4A, PHETA2, COL28A1, NTN5, SCLT1, TAGLN3, P4HB, UBE2D4, HNRNPD, ZC3H10,
TXNL4B, TJP2, RPL21

Decreased expression (118):
- DXO (decapping exoribonuclease)
- SEC14L5 (SEC14 like lipid binding 5)
- MAST4 (microtubule associated serine/threonine kinase family member 4)
- MKX (mohawk homeobox)
- NLRC5 (NLR family CARD domain containing 5)
- GADD45B (growth arrest and DNA damage inducible beta)
- DENND4A (DENN domain containing 4A)
- SRRM5 (serine/arginine repetitive matrix 5)
- BTBD18 (BTB domain containing 18)
- H4C13 (H4 clustered histone 13)
- MAP2K5-DT (MAP2K5 divergent transcript)
- CYP11A1 (cytochrome P450 family 11 subfamily A member 1)
- FAM131A (family with sequence similarity 131 member A)
- AMER1 (APC membrane recruitment protein 1)
- CHRNB1 (cholinergic receptor nicotinic beta 1 subunit)
- CDK7 (cyclin dependent kinase 7)
- ADCY6 (adenylate cyclase 6)
- FPGT (fucose-1-phosphate guanylyltransferase)
- SPRED1 (sprouty related EVH1 domain containing 1)
- SEZ6 (seizure related 6 homolog)
- PFKFB1 (6-phosphofructo-2-kinase/fructose-2,6-biphosphatase 1)
- CD101 (CD101 molecule)
- MIXL1 (Mix paired-like homeobox)
- RAMP1 (receptor activity modifying protein 1)
- KCTD4 (potassium channel tetramerization domain containing 4)
- TAS2R46 (taste 2 receptor member 46)
- S1PR5 (sphingosine-1-phosphate receptor 5)
- FCGBP (Fc gamma binding protein)
- TINCR (TINCR ubiquitin domain containing)
- OR2AG2 (olfactory receptor family 2 subfamily AG member 2)
- UCP3 (uncoupling protein 3)
- CD300A (CD300a molecule)
- GABRA4 (gamma-aminobutyric acid type A receptor subunit alpha4)
- ARSD (arylsulfatase D)
- HCST (hematopoietic cell signal transducer)
- ICOSLG (inducible T cell costimulator ligand)
- HEPHL1 (hephaestin like 1)
- CATSPER4 (cation channel sperm associated 4)
- CYP2J2 (cytochrome P450 family 2 subfamily J member 2)
- NUTM2A (NUT family member 2A)
- LMNTD2 (lamin tail domain containing 2)
- MIEF2 (mitochondrial elongation factor 2)
- IRGM (immunity related GTPase M)
- MUCL3 (mucin like 3)
- LCT (lactase)
- PTX3 (pentraxin 3)
- GLB1L2 (galactosidase beta 1 like 2)
- PDCD1LG2 (programmed cell death 1 ligand 2)
- INCA1 (inhibitor of CDK, cyclin A1 interacting protein 1)
- SLC67A1 (solute carrier family 67 member 1)
- SLA (Src like adaptor)
- KLF5 (KLF transcription factor 5)
- OXSM (3-oxoacyl-ACP synthase, mitochondrial)
- C20orf203 (chromosome 20 open reading frame 203)
- PAG1 (phosphoprotein membrane anchor with glycosphingolipid microdomains 1)
- RIPK4 (receptor interacting serine/threonine kinase 4)
- NCR3LG1 (natural killer cell cytotoxicity receptor 3 ligand 1)
- CMKLR2 (chemerin chemokine-like receptor 2)
- COL10A1 (collagen type X alpha 1 chain)
- ADCY2 (adenylate cyclase 2)
- SORT1 (sortilin 1)
- DHX30 (DExH-box helicase 30)
- HYI (hydroxypyruvate isomerase (putative))
- LSMEM2 (leucine rich single-pass membrane protein 2)
- H1-1 (H1.1 linker histone, cluster member)
- KCNC1 (potassium voltage-gated channel subfamily C member 1)
- GOT2 (glutamic-oxaloacetic transaminase 2)
- SENP8 (SUMO peptidase family member, NEDD8 specific)
- MCCC1 (methylcrotonyl-CoA carboxylase subunit 1)
- LRBA (LPS responsive beige-like anchor protein)
- NPIPB13 (nuclear pore complex interacting protein family, member B13)
- ALKBH8 (alkB homolog 8, tRNA methyltransferase)
- HS1BP3 (HCLS1 binding protein 3)
- RIPOR2 (RHO family interacting cell polarization regulator 2)
- CAMKK1 (calcium/calmodulin dependent protein kinase kinase 1)
- HSPG2 (heparan sulfate proteoglycan 2)
- ATAD3C (ATPase family AAA domain containing 3C)
- DENND6B (DENN domain containing 6B)
- PYROXD2 (pyridine nucleotide-disulphide oxidoreductase domain 2)
- LIMCH1 (LIM and calponin homology domains 1)
- TP53I11 (tumor protein p53 inducible protein 11)
- SIRAL2 (SIR2 antiphage like 2)
- PHF13 (PHD finger protein 13)
- LNX1 (ligand of numb-protein X 1)
- PPM1K (protein phosphatase, Mg2+/Mn2+ dependent 1K)
- C5orf58 (chromosome 5 open reading frame 58)
- PHKA1 (phosphorylase kinase regulatory subunit alpha 1)
- POFUT3 (protein O-fucosyltransferase 3)
- SPATC1 (spermatogenesis and centriole associated 1)
- CFAP91 (cilia and flagella associated protein 91)
- GRK4 (G protein-coupled receptor kinase 4)
- STC2 (stanniocalcin 2)
- H4C9 (H4 clustered histone 9)
- PODXL (podocalyxin like)
- KCTD20 (potassium channel tetramerization domain containing 20)
- SLC25A14 (solute carrier family 25 member 14)
- CAMSAP2 (calmodulin regulated spectrin associated protein family member 2)
- LINC02762 (long independently transcribed non-coding RNA 2762)
- SH2D5 (SH2 domain containing 5)
- STX17 (syntaxin 17)
- NOA1 (nitric oxide associated 1)
- LATS2 (large tumor suppressor kinase 2)
- CFTR (CF transmembrane conductance regulator)
- SPAG16 (sperm associated antigen 16)
- MATN3 (matrilin 3)
- KLHL9 (kelch like family member 9)
- NUP98 (nucleoporin 98 and 96 precursor)
- DNAL1 (dynein axonemal light chain 1)
- HIP1 (huntingtin interacting protein 1)
- YTHDC1 (YTH N6-methyladenosine RNA binding protein C1)
- SPG7 (SPG7 matrix AAA peptidase subunit, paraplegin)
- SLC1A5 (solute carrier family 1 member 5)
- RGS5 (regulator of G protein signaling 5)
- IFT52 (intraflagellar transport 52)
- USB1 (U6 snRNA biogenesis phosphodiesterase 1)
- GPHRA (golgi pH regulator A)
- RXYLT1 (ribitol xylosyltransferase 1)
- NDN (necdin, MAGE family member)
